Organism: Homo sapiens
Source: Harmonizome dataset CMAP Signatures of Differentially Expressed Genes for Small Molecules
Set type: small molecule perturbation
Association: gene-small molecule associations by differential expression of gene following small molecule perturbation
Measurement: gene expression by microarray

Increased expression (99):
AMFR, ARIH2, ARMC7, ATG12, ATP2A3, BABAM2, BAD, BCL2L2, CACNB1, CACNG4, CAPN3, CD1D, CD52, CDADC1, CNTLN, COQ7, CRMP1, CRYZ, CSE1L, DDX3X, DHX34, ELOVL5, EMC1, EML3, ERN2,
ESRRA, FAM13A, FAM50B, FCAR, GALNT10, GALNT2, GFOD2, GLUD2, GM2A, GOSR2, HRH1, IKBKB, IL3RA, INPP4A, INPP5K, KANSL1L, KCNA3, KDM8, LIMK2, LSS, MAP3K2, MRC2, MTAP, NEK3, NFS1,
NFYA, NOTCH2, NR4A1, NUS1P3, OGFOD3, OTULINL, PAFAH1B2, PDGFB, PHC1, PHF20L1, PICALM, PLIN2, PSD4, RCAN1, RFXAP, RNFT1, RPS6KB2, RXYLT1, SCARB2, SH3BP2, SKIL, SLC8B1, SNAI1, SNX19, SPAST,
SPATA2L, SSBP3, STX7, SUGP1, SULT1A2, TBCCD1, TEDC2, TGFB1, TGFBR1, TMCC1, TMEM242, TNFRSF12A, TPM1, TRDMT1, UTRN, VARS1, VPS37A, WDR33, YKT6, ZNF10, ZNF215, ZNF277, ZNF444, ZNF747

Decreased expression (99):
- ABCA11P (ATP binding cassette subfamily A member 11, pseudogene)
- ABHD18 (abhydrolase domain containing 18)
- ACVR2B (activin A receptor type 2B)
- AGO4 (argonaute RISC component 4)
- AHR (aryl hydrocarbon receptor)
- ANAPC2 (anaphase promoting complex subunit 2)
- ANKRD40 (ankyrin repeat domain 40)
- AP1G2 (adaptor related protein complex 1 subunit gamma 2)
- AP4M1 (adaptor related protein complex 4 subunit mu 1)
- ARHGEF10L (Rho guanine nucleotide exchange factor 10 like)
- ASCC1 (activating signal cointegrator 1 complex subunit 1)
- BAP1 (BRCA1 associated deubiquitinase 1)
- BOLA1 (bolA family member 1)
- BRPF1 (bromodomain and PHD finger containing 1)
- CA5BP1 (carbonic anhydrase 5B pseudogene 1)
- CAPN15 (calpain 15)
- CBFA2T3 (CBFA2/RUNX1 partner transcriptional co-repressor 3)
- CCS (copper chaperone for superoxide dismutase)
- CEP70 (centrosomal protein 70)
- CHKB (choline kinase beta)
- CHMP7 (charged multivesicular body protein 7)
- CINP (cyclin dependent kinase 2 interacting protein)
- CLSPN (claspin)
- CPPED1 (calcineurin like phosphoesterase domain containing 1)
- DUSP8 (dual specificity phosphatase 8)
- ENTPD6 (ectonucleoside triphosphate diphosphohydrolase 6)
- EPHX1 (epoxide hydrolase 1)
- ETV4 (ETS variant transcription factor 4)
- FAM53B (family with sequence similarity 53 member B)
- FBRS (fibrosin)
- FHOD1 (formin homology 2 domain containing 1)
- FOSB (FosB proto-oncogene, AP-1 transcription factor subunit)
- FPGS (folylpolyglutamate synthase)
- FURIN (furin, paired basic amino acid cleaving enzyme)
- GAMT (guanidinoacetate N-methyltransferase)
- GMEB1 (glucocorticoid modulatory element binding protein 1)
- GRWD1 (glutamate rich WD repeat containing 1)
- H2BC7 (H2B clustered histone 7)
- HYMAI (hydatidiform mole associated and imprinted)
- IFITM3 (interferon induced transmembrane protein 3)
- IGFLR1 (IGF like family receptor 1)
- IKZF5 (IKAROS family zinc finger 5)
- IMPDH1 (inosine monophosphate dehydrogenase 1)
- KATNIP (katanin interacting protein)
- KPTN (kaptin, actin binding protein)
- L2HGDH (L-2-hydroxyglutarate dehydrogenase)
- LOC202181
- LRCH3 (leucine rich repeats and calponin homology domain containing 3)
- MAP1S (microtubule associated protein 1S)
- MBTD1 (mbt domain containing 1)
- MCOLN1 (mucolipin TRP cation channel 1)
- MFSD11 (major facilitator superfamily domain containing 11)
- MGC12488
- MLYCD (malonyl-CoA decarboxylase)
- MNT (MAX network transcriptional repressor)
- MTERF4 (mitochondrial transcription termination factor 4)
- MTRF1 (mitochondrial translation release factor 1)
- MYO19 (myosin XIX)
- NHERF1 (NHERF family PDZ scaffold protein 1)
- NLRX1 (NLR family member X1)
- NOTCH1 (notch receptor 1)
- NRGN (neurogranin)
- NSD1 (nuclear receptor binding SET domain protein 1)
- PIP5K1C (phosphatidylinositol-4-phosphate 5-kinase type 1 gamma)
- PLA2G12A (phospholipase A2 group XIIA)
- PNKP (polynucleotide kinase 3'-phosphatase)
- PYCR1 (pyrroline-5-carboxylate reductase 1)
- RAB33B (RAB33B, member RAS oncogene family)
- RHOBTB1 (Rho related BTB domain containing 1)
- RNF122 (ring finger protein 122)
- RNF2 (ring finger protein 2)
- RPA4 (replication protein A4)
- RPL39L (ribosomal protein L39 like)
- RTL8C (retrotransposon Gag like 8C)
- SCAI (suppressor of cancer cell invasion)
- SDF2L1 (stromal cell derived factor 2 like 1)
- SETD6 (SET domain containing 6, protein lysine methyltransferase)
- SLC2A6 (solute carrier family 2 member 6)
- SNIP1 (Smad nuclear interacting protein 1)
- SPATS2 (spermatogenesis associated serine rich 2)
- TESC (tescalcin)
- TIMM22 (translocase of inner mitochondrial membrane 22)
- TIMM50 (translocase of inner mitochondrial membrane 50)
- TM7SF2 (transmembrane 7 superfamily member 2)
- TMEM62 (transmembrane protein 62)
- TMOD3 (tropomodulin 3)
- TRIM16 (tripartite motif containing 16)
- TRNAU1AP (tRNA selenocysteine 1 associated protein 1)
- TRPS1 (transcriptional repressor GATA binding 1)
- TSSC4 (tumor suppressing subtransferable candidate 4)
- TUBA3C (tubulin alpha 3c)
- TUFT1 (tuftelin 1)
- UBE2O (ubiquitin conjugating enzyme E2 O)
- VASP (vasodilator stimulated phosphoprotein)
- XPNPEP3 (X-prolyl aminopeptidase 3)
- ZC3H3 (zinc finger CCCH-type containing 3)
- ZNF250 (zinc finger protein 250)
- ZNF324 (zinc finger protein 324)
- ZNF551 (zinc finger protein 551)

Set: bezafibrate-1275
